# Absolute Gut Varies Predicts GSE104871 5

Organism: Mus musculus
Source: Enrichr library RNAseq Automatic GEO Signatures Mouse
Set type: genes differentially expressed between conditions of a GEO RNA-seq study

Up-regulated or higher (250):
Cdc42se1, Ifngr2, Rara, Tmem102, Zfp553, CYHR1, Fastkd1, Pex11a, Zbtb7b, Osbpl7, Klf10, Pou3f3, Sgk1, Gmfb, Tef, Trim15, Rab21, Pigm, Adra2a, Ing1, Zfp574, Anxa7, Spata2, Fam78a, Slc25a29,
Gng2, Mxi1, Erlin1, Efnb1, Pdk4, Chmp1b, Hes2, Avpr2, Tcim, Tjp3, Hs6st1, Acvr1b, Gtf2b, Sephs2, Ppp1r15b, Ca4, Gna11, Cptp, Crlf3, Fkbp5, Zc3h11a, Usf1, Acrbp, Zfp53, Usp2,
Lad1, Plin2, Nlrp6, Sdr42e1, Spint1, Adap1, Ammecr1l, Epha1, Il10rb, Arid3a, Zdhhc7, Cdc25a, Nell1, Pex11b, Sco1, Them4, Alkbh2, Kbtbd11, Camta2, Pgpep1, Gsdmd, Gimap7, Slc16a5, Gpr55, Tmem82,
Plekhh1, Bcl11b, Sh2b1, Alas1, Mchr1, Peds1, Mtmr4, Cplx1, Idnk, Degs2, Mrps31, Ggps1, Tmem238l, Zfp942, Ccdc116, Celf6, Zfp667, Rab20, Cntn3, Saa1, Coxfa4l3, Nectin2, Msl1, Kif21b, Lix1,
Arhgap27, Lysmd1, Sgk2, Slc25a33, Ccl21d, Tle3, Tmem243, Zbtb11, Dennd1c, Itpkc, Cdx2, Chmp2b, Cnih4, Aoc2, Rassf1, Thap3, Miga2, Fhdc1, Fzr1, Rnf8, Acyp2, Rhbdf1, Rhof, Fam98c, Itpka,
Arhgef26, Tob1, Phyhipl, Fam107a, Ube2q1, Ttyh2, Dnaja1, Irak4, Slc30a1, Alg2, Ppcs, Inpp5j, Kcnk5, Gm44429, Pheta1, Pcgf3, Als2cl, Oaf, Pim3, Plcd1, Sap30l, Nags, Rit1, Daglb, Hyal2,
Trim11, Cebpg, Elf3, Zfp637, Tusc2, Atp6v0a2, Zc3h12a, Efna4, Zfp217, 3110001I22RIK, Gm17084, Fam217b, Zfp444, Phospho2, RP23-74O12.6, Ppp1r9b, Prr15l, Zbtb7a, Lrfn3, AA986860, Marveld3, Ss18l2, Trmt44, Clec2d, Igkv3-1,
Smagp, Rhbdl1, Rimbp3, Bfar, H2-T13, Ppfia3, Top1, Slc25a22, Gnb5, Ereg, Mat2a, Gm15331, Taf9, Crybg2, Nudt3, Sdhaf1, Sesn2, Rrs1, Anks4b, Kcne3, Slc15a4, Bid, Ccdc85b, Inppl1, Spsb2,
Ascl2, Dgkq, Nefl, L3mbtl3, Pbx2, Fbxw7, Ankrd40cl, Uck1, Pdlim2, Nr2f6, Esrra, Trip10, Phf23, Bcl3, Shpk, Kremen2, Agap3, Unc119b, Tfeb, Fitm2, Gimap9, Dbp, Gm5559, Sowahb, Sbds,
Rbm24, Pgs1, Fastkd5, Zfp768, Vstm5, Per1, 2810459M11Rik, Nherf4, Ublcp1, Marchf9, Acaa1a, Chordc1, Eeig1, D17H6S53E, Tes, Osbpl11, Neurl3, Vps18, Igip, Mief1, Zfp276, Exoc8, Men1, Zfp944, Nfe2l2

Down-regulated or lower (250):
Ldlr, Lpin1, Cep41, Brca1, Srbd1, Dcps, Ighv1-9, Uhrf1, Haus6, Rbm33, Tmem182, Abcb9, Pole, Mettl1, Klf6, Tal2, Timeless, Rft1, Zgrf1, Cenpn, Nfil3, Snd1, Acat2, Clec14a, Hsd17b7,
Nlrp10, Leo1, Wdr59, Gm21092, Wdr5b, Impdh1, Thbs1, Gas2l3, Fancd2, Dhdds, Blm, Zfp518b, Camsap3, Traf1, Sp2, Srebf1, Nol6, Macc1, Mcm6, Tmem267, Mapk8, Hmgcs1, Egr1, GM21833, Gm12608,
Cep72, BC055324, Sybu, E2f8, Stil, Ccno, Pomt2, Rsad2, 1700024J04Rik, Fndc5, Mybl2, Cenpq, Pomt1, Lmf1, Hmgcr, Usp53, Edn1, Tc2n, Iqgap3, Gle1, Miso1, Igkv3-2, Smyd5, Disp1, Mtbp,
Pold1, Sft2d3, Rpn2, Coq8a, Hirip3, Samd12, Taf4b, Orc1, Clspn, Mcm3, Asb16, Pdia6, Gm18733, Toe1, Pcdh17, Nrde2, Teddm2, Fbxw22, Ext1, Calr, Siah1b, Ccdc167, Pcsk9, Stt3a, Bmal1,
H13, Egr2, Ipo5, Mad1l1, Manf, Hnf4g, Sgms1, Ypel2, Trim24, Naglu, Wdr90, Gen1, Mup-ps23, E2f7, Arl15, Uggt1, Galntl6, Pla2g4a, Insig1, Mis18bp1, Fancl, Upb1, Slfn9, Tubgcp2, Mthfd2,
Rad18, Dcdc2a, Aldh18a1, Mvd, Ddx59, Pabpc4, Pdp2, Zscan25, Rassf9, Arrdc4, Fzd6, Crlf2, Espl1, Cxcr4, Mmp3, Dyrk1b, Ddx54, Pof1b, Tlk1, Slc39a11, Mastl, Fancf, Urb2, Npas2, Chpf,
Smg9, Ddost, Nbas, Ssr3, Plod1, Dele1, Zfat, Tmed3, Tmem120b, Naip3, Ptger4, Muc6, Jpt2, Glcci1, Recql, Lrrc66, AI481877, Fdft1, Rbm19, Fam13a, Ncapg2, Dusp18, Asns, Ppp1r3b, Megf9,
Rmi2, Smim33, Parp16, Serpina3n, Cep295, Brd8, Fkbp11, Stk38l, Lrrcc1, Ubiad1, Specc1, Ing3, Rnf125, Sil1, Hspa5, Foxl1, Dtl, Peli1, Aacs, Akap19, Xkr5, Unc5cl, Prep, Nucb2, Atad2,
Rad51ap1, Slc1a4, Fam221a, Shld2, Tmed9, Cad, Pidd1, Fndc3b, Thada, Grpr, Chsy3, Paip2b, Golph3l, Gorasp2, Abcc1, Mcm7, Dmp1, Lrig3, Lig1, Ighv7-1, Gramd2a, Lmf2, Kif14, Ints7, Idi1-ps1,
Mcm5, Cdk5rap2, Lss, Naip2, Cpa2, GM21750, Stard4, Clec7a, Wdhd1, Pask, Foxn1, Natd1, Ifit1bl1, Brca2, Gm10052, Fam107b, Gm7332, Armc5, Gm5148, Plk4, Papss1, Yif1b, Irf2, Nek4, Mlh3

Study: GSE104871
